# CPC020 A549 6H-BRD-K11558771-10.0

Organism: Homo sapiens
Source: Enrichr library LINCS L1000 Chem Pert
Set type: genes differentially expressed after treatment with a drug or compound
Resource: https://clue.io/

Up-regulated or higher (52):
DTNB, DPM2, DDX28, KLHL21, CD33, FBLN2, ALDH9A1, TPI1, MELK, HK2, KIAA0319L, ARG2, COPS7B, FZD7, PSORS1C2, NOLC1, NRF1, TIPARP, CFH, TAF7L, KLF3-AS1, ECPAS, AAK1, GNAQ, CCKBR,
ITCH, HNRNPA3, CCDC92, ZWINT, VCAM1, MAP3K4, DLGAP2, BAX, GNAI2, DNAH3, GRK5, PXMP2, FBXO9, PRKD3, ELK1, CHCHD7, DR1, NSDHL, CTNNA1, HKDC1, ATP6V0A1, STK10, CCNA1, JAM2, ALDH6A1,
GMFB, DDX19A

Down-regulated or lower (60):
AAGAB, ABHD2, ADGRE3, AHNAK, AKTIP, ALDH3A1, ANKRD12, ARHGAP25, ARIH2, ASGR1, ATP2A3, ATP6V0C, ATP9A, ATXN7L1, AURKA, B3GALT1, BCL7A, BIN1, BIRC3, CACNA1I, CASKIN2, CD81, CLCNKB, CLN3, CNOT4,
CPNE6, CPOX, CPS1, DMAC2L, DTNA, EI24, ELF5, ELOVL6, EP300, FAT1, FN1, GNA11, GNPDA1, GYG2, HAVCR1, HFE, HLA-DMA, HLA-DRA, HTR5A, IGF2R, IMPG1, INO80B, INTS3, JMJD6, LDB3,
NOSIP, NPR2, NQO2, NRP2, NUDT21, POU4F2, PRX, SLC29A1, TCP10L, TUBB6
